# S-Adenosyl-L-methionine (disulfate tosylate)_SW480

Organism: Homo sapiens
Source: Harmonizome dataset Tahoe Therapeutics Tahoe 100M Perturbation Atlas
Set type: drug perturbation
Association: gene-drug perturbation associations by differential expression of gene following drug perturbation
Measurement: gene expression by RNA-seq

S-Adenosyl-L-methionine (disulfate tosylate) perturbation in SW480 cell line (Tahoe Therapeutics)

Increased expression (100):
- HSP90B1 (heat shock protein 90 beta family member 1)
- GAPDH (glyceraldehyde-3-phosphate dehydrogenase)
- ESYT2 (extended synaptotagmin 2)
- OGA (O-GlcNAcase)
- PLEC (plectin)
- EEF2 (eukaryotic translation elongation factor 2)
- EZR (ezrin)
- CEMIP2 (cell migration inducing hyaluronidase 2)
- MORF4L2 (mortality factor 4 like 2)
- KMT2E (lysine methyltransferase 2E (inactive))
- POLR2A (RNA polymerase II subunit A)
- ITPR2 (inositol 1,4,5-trisphosphate receptor type 2)
- PABPC1 (poly(A) binding protein cytoplasmic 1)
- MYH9 (myosin heavy chain 9)
- UBA6 (ubiquitin like modifier activating enzyme 6)
- GOLGA4 (golgin A4)
- SLC2A3 (solute carrier family 2 member 3)
- TTC3 (tetratricopeptide repeat domain 3)
- DDIT4 (DNA damage inducible transcript 4)
- KMT2C (lysine methyltransferase 2C)
- CALU (calumenin)
- SPRED2 (sprouty related EVH1 domain containing 2)
- ABHD2 (abhydrolase domain containing 2, acylglycerol lipase)
- PTPN14 (protein tyrosine phosphatase non-receptor type 14)
- HELZ (helicase with zinc finger)
- RBM39 (RNA binding motif protein 39)
- ASAP2 (ArfGAP with SH3 domain, ankyrin repeat and PH domain 2)
- P4HA1 (prolyl 4-hydroxylase subunit alpha 1)
- GFPT1 (glutamine--fructose-6-phosphate transaminase 1)
- ARHGEF12 (Rho guanine nucleotide exchange factor 12)
- SETD5 (SET domain containing 5)
- TRA2A (transformer 2 alpha homolog)
- MGAT5 (alpha-1,6-mannosylglycoprotein 6-beta-N-acetylglucosaminyltransferase)
- EEF1A1 (eukaryotic translation elongation factor 1 alpha 1)
- ERRFI1 (ERBB receptor feedback inhibitor 1)
- PGK1 (phosphoglycerate kinase 1)
- COPA (coat protein complex I subunit alpha)
- P4HB (prolyl 4-hydroxylase subunit beta)
- ZNF292 (zinc finger protein 292)
- PCM1 (pericentriolar material 1)
- USP9X (ubiquitin specific peptidase 9 X-linked)
- UBR5 (ubiquitin protein ligase E3 component n-recognin 5)
- COPB1 (coat protein complex I subunit beta 1)
- NUP58 (nucleoporin 58)
- EFNB2 (ephrin B2)
- SEC31A (SEC31 homolog A, COPII component)
- PDGFA (platelet derived growth factor subunit A)
- TMF1 (TATA element modulatory factor 1)
- HNRNPA1 (heterogeneous nuclear ribonucleoprotein A1)
- ADAM17 (ADAM metallopeptidase domain 17)
- TEAD1 (TEA domain transcription factor 1)
- BRWD3 (bromodomain and WD repeat domain containing 3)
- PCLO (piccolo presynaptic cytomatrix protein)
- RAB1A (RAB1A, member RAS oncogene family)
- SMAD3 (SMAD family member 3)
- GARS1 (glycyl-tRNA synthetase 1)
- DSCAM (DS cell adhesion molecule)
- HDLBP (high density lipoprotein binding protein)
- TM9SF2 (transmembrane 9 superfamily member 2)
- LMO7 (LIM domain 7)
- HNRNPH1 (heterogeneous nuclear ribonucleoprotein H1)
- ACBD3 (acyl-CoA binding domain containing 3)
- SVIL (supervillin)
- DIAPH3 (diaphanous related formin 3)
- GBE1 (1,4-alpha-glucan branching enzyme 1)
- JMJD1C (jumonji domain containing 1C)
- XPO1 (exportin 1)
- RLF (RLF zinc finger)
- ETNK1 (ethanolamine kinase 1)
- PIK3C2A (phosphatidylinositol-4-phosphate 3-kinase catalytic subunit type 2 alpha)
- ANLN (anillin, actin binding protein)
- MARCHF6 (membrane associated ring-CH-type finger 6)
- RICTOR (RPTOR independent companion of MTOR complex 2)
- RIOK3 (RIO kinase 3)
- SUCO (SUN domain containing ossification factor)
- RBM33 (RNA binding motif protein 33)
- KDM6A (lysine demethylase 6A)
- PDE8A (phosphodiesterase 8A)
- AFDN (afadin, adherens junction formation factor)
- FYN (FYN proto-oncogene, Src family tyrosine kinase)
- PPP6R3 (protein phosphatase 6 regulatory subunit 3)
- KDM3A (lysine demethylase 3A)
- SPTBN1 (spectrin beta, non-erythrocytic 1)
- ARF4 (ARF GTPase 4)
- SRP54 (signal recognition particle 54)
- COG5 (component of oligomeric golgi complex 5)
- TGFBR2 (transforming growth factor beta receptor 2)
- RNF43 (ring finger protein 43)
- GMCL1 (germ cell-less 1, spermatogenesis associated)
- WDR45B (WD repeat domain 45B)
- TBC1D23 (TBC1 domain family member 23)
- NDRG1 (N-myc downstream regulated 1)
- USP3 (ubiquitin specific peptidase 3)
- PJA2 (praja ring finger ubiquitin ligase 2)
- PDK3 (pyruvate dehydrogenase kinase 3)
- WDR26 (WD repeat domain 26)
- RNMT (RNA guanine-7 methyltransferase)
- SEC24A (SEC24 homolog A, COPII component)
- TXNIP (thioredoxin interacting protein)
- COPB2 (coat protein complex I subunit beta 2)

Decreased expression (100):
- ROBO2 (roundabout guidance receptor 2)
- NKD1 (NKD inhibitor of Wnt signaling pathway 1)
- PTMA (prothymosin alpha)
- CDH13 (cadherin 13)
- NAV2 (neuron navigator 2)
- CCND1 (cyclin D1)
- HSP90AA1 (heat shock protein 90 alpha family class A member 1)
- TPT1 (tumor protein, translationally-controlled 1)
- PDE4D (phosphodiesterase 4D)
- TMSB10 (thymosin beta 10)
- SDK1 (sidekick cell adhesion molecule 1)
- VCL (vinculin)
- MAML2 (mastermind like transcriptional coactivator 2)
- RPL35A (ribosomal protein L35a)
- CDK6 (cyclin dependent kinase 6)
- ZBTB20 (zinc finger and BTB domain containing 20)
- RPS6 (ribosomal protein S6)
- ANO1 (anoctamin 1)
- SLC5A3 (solute carrier family 5 member 3)
- SKAP1 (src kinase associated phosphoprotein 1)
- AKAP12 (A-kinase anchoring protein 12)
- IMMP2L (inner mitochondrial membrane peptidase subunit 2)
- RAD51B (RAD51 paralog B)
- ADGRL2 (adhesion G protein-coupled receptor L2)
- RPS12 (ribosomal protein S12)
- RPL26 (ribosomal protein L26)
- RPL37A (ribosomal protein L37a)
- RPS3 (ribosomal protein S3)
- RPS19 (ribosomal protein S19)
- HMGA1 (high mobility group AT-hook 1)
- VOPP1 (VOPP1 WW domain binding protein)
- MRPS6 (mitochondrial ribosomal protein S6)
- NPAS2 (neuronal PAS domain protein 2)
- EXOC4 (exocyst complex component 4)
- RPL9 (ribosomal protein L9)
- WWOX (WW domain containing oxidoreductase)
- ASPH (aspartate beta-hydroxylase)
- RPS8 (ribosomal protein S8)
- RPL31 (ribosomal protein L31)
- RPL37 (ribosomal protein L37)
- ITGB4 (integrin subunit beta 4)
- GMDS (GDP-mannose 4,6-dehydratase)
- SLC38A2 (solute carrier family 38 member 2)
- RPL23 (ribosomal protein L23)
- CDKAL1 (CDKAL1 threonylcarbamoyladenosine tRNA methylthiotransferase)
- KRT18 (keratin 18)
- SNTB1 (syntrophin beta 1)
- INTS6 (integrator complex subunit 6)
- RPS13 (ribosomal protein S13)
- ZFP36L1 (ZFP36 like 1 zinc finger CCCH-type)
- FHIT (fragile histidine triad diadenosine triphosphatase)
- FLNB (filamin B)
- RBP1 (retinol binding protein 1)
- ACTG1 (actin gamma 1)
- SYT1 (synaptotagmin 1)
- TAS2R14 (taste 2 receptor member 14)
- GRIK5 (glutamate ionotropic receptor kainate type subunit 5)
- RPS17 (ribosomal protein S17)
- FTH1 (ferritin heavy chain 1)
- FRMD5 (FERM domain containing 5)
- LPP (LIM domain containing preferred translocation partner in lipoma)
- RPLP1 (ribosomal protein lateral stalk subunit P1)
- RPS27A (ribosomal protein S27a)
- RABGAP1L (RAB GTPase activating protein 1 like)
- MT2A (metallothionein 2A)
- FTL (ferritin light chain)
- SET (SET nuclear proto-oncogene)
- POTEF (POTE ankyrin domain family member F)
- PCDH9 (protocadherin 9)
- TRMT11 (tRNA methyltransferase 11)
- LDHA (lactate dehydrogenase A)
- BCL2L1 (BCL2 like 1)
- ANXA3 (annexin A3)
- RPLP2 (ribosomal protein lateral stalk subunit P2)
- RPS24 (ribosomal protein S24)
- CBX3 (chromobox 3)
- NTSR1 (neurotensin receptor 1)
- PHLDA1 (pleckstrin homology like domain family A member 1)
- VIM (vimentin)
- PATJ (PATJ crumbs cell polarity complex component)
- TUBB4B (tubulin beta 4B class IVb)
- CBX5 (chromobox 5)
- UBAP2 (ubiquitin associated protein 2)
- EIF5B (eukaryotic translation initiation factor 5B)
- PHF14 (PHD finger protein 14)
- AGAP1 (ArfGAP with GTPase domain, ankyrin repeat and PH domain 1)
- SMARCC1 (SWI/SNF related BAF chromatin remodeling complex subunit C1)
- BACE2 (beta-secretase 2)
- PFN1 (profilin 1)
- IGF2 (insulin like growth factor 2)
- RPS14 (ribosomal protein S14)
- DNAJC5 (DnaJ heat shock protein family (Hsp40) member C5)
- ENO1 (enolase 1)
- MYOF (myoferlin)
- MTHFD1L (methylenetetrahydrofolate dehydrogenase (NADP+ dependent) 1 like)
- NCEH1 (neutral cholesterol ester hydrolase 1)
- HMGB1 (high mobility group box 1)
- AIG1 (androgen induced 1)
- CUX1 (cut like homeobox 1)
- DNAH14 (dynein axonemal heavy chain 14)
